Organism: Homo sapiens
Source: Harmonizome dataset CMAP Signatures of Differentially Expressed Genes for Small Molecules
Set type: small molecule perturbation
Association: gene-small molecule associations by differential expression of gene following small molecule perturbation
Measurement: gene expression by microarray

Increased expression (98):
- ABHD8 (abhydrolase domain containing 8)
- ACSM3 (acyl-CoA synthetase medium chain family member 3)
- ADCY6 (adenylate cyclase 6)
- AKT3 (AKT serine/threonine kinase 3)
- ANP32A (acidic nuclear phosphoprotein 32 family member A)
- AP2A2 (adaptor related protein complex 2 subunit alpha 2)
- APOB (apolipoprotein B)
- ARHGAP26 (Rho GTPase activating protein 26)
- ARHGAP35 (Rho GTPase activating protein 35)
- ARHGEF16 (Rho guanine nucleotide exchange factor 16)
- ART1 (ADP-ribosyltransferase 1)
- BATF3 (basic leucine zipper ATF-like transcription factor 3)
- BGLAP (bone gamma-carboxyglutamate protein)
- C1orf116 (chromosome 1 open reading frame 116)
- C2CD2L (C2CD2 like)
- CBL (Cbl proto-oncogene)
- CC2D1A (coiled-coil and C2 domain containing 1A)
- CCDC71 (coiled-coil domain containing 71)
- CD7 (CD7 molecule)
- CHI3L1 (chitinase 3 like 1)
- CLDN8 (claudin 8)
- COBL (cordon-bleu WH2 repeat protein)
- CWF19L1 (CWF19 like cell cycle control factor 1)
- CYP7B1 (cytochrome P450 family 7 subfamily B member 1)
- DBT (dihydrolipoamide branched chain transacylase E2)
- DHODH (dihydroorotate dehydrogenase (quinone))
- EDNRA (endothelin receptor type A)
- EFNA3 (ephrin A3)
- EFS (embryonal Fyn-associated substrate)
- EGFL7 (EGF like domain multiple 7)
- EIF5 (eukaryotic translation initiation factor 5)
- ELF3 (E74 like ETS transcription factor 3)
- ENOX2 (ecto-NOX disulfide-thiol exchanger 2)
- FBXL15 (F-box and leucine rich repeat protein 15)
- FOXN2 (forkhead box N2)
- GDAP1 (ganglioside induced differentiation associated protein 1)
- GDPD3 (glycerophosphodiester phosphodiesterase domain containing 3)
- GLUL (glutamate-ammonia ligase)
- GMEB1 (glucocorticoid modulatory element binding protein 1)
- GPER1 (G protein-coupled estrogen receptor 1)
- GPM6B (glycoprotein M6B)
- GZMK (granzyme K)
- HEG1 (heart development protein with EGF like domains 1)
- HOXC4 (homeobox C4)
- ICOSLG (inducible T cell costimulator ligand)
- INPP4A (inositol polyphosphate-4-phosphatase type I A)
- INTS15 (integrator complex subunit 15)
- ITPKA (inositol-trisphosphate 3-kinase A)
- JHY (junctional cadherin complex regulator)
- LAMC2 (laminin subunit gamma 2)
- LOC390998
- MIR9-1HG (MIR9-1 host gene)
- MLLT10 (MLLT10 histone lysine methyltransferase DOT1L cofactor)
- MMP9 (matrix metallopeptidase 9)
- NCOA2 (nuclear receptor coactivator 2)
- NPAS2 (neuronal PAS domain protein 2)
- NPTX1 (neuronal pentraxin 1)
- NUDT4 (nudix hydrolase 4)
- NUP210 (nucleoporin 210)
- OSGIN1 (oxidative stress induced growth inhibitor 1)
- PHLDB1 (pleckstrin homology like domain family B member 1)
- PRF1 (perforin 1)
- PTPRF (protein tyrosine phosphatase receptor type F)
- QKI (QKI, KH domain containing RNA binding)
- RASSF1 (Ras association domain family member 1)
- RETREG1 (reticulophagy regulator 1)
- RPL23AP32 (ribosomal protein L23a pseudogene 32)
- SERPINB3 (serpin family B member 3)
- SETD1A (SET domain containing 1A, histone lysine methyltransferase)
- SIDT2 (SID1 transmembrane family member 2)
- SLC14A1 (solute carrier family 14 member 1 (Kidd blood group))
- SLC19A1 (solute carrier family 19 member 1)
- SLC35C1 (solute carrier family 35 member C1)
- SMPD2 (sphingomyelin phosphodiesterase 2)
- SOCS6 (suppressor of cytokine signaling 6)
- SSBP2 (single stranded DNA binding protein 2)
- STON1 (stonin 1)
- STS (steroid sulfatase)
- SYCP2 (synaptonemal complex protein 2)
- SYT17 (synaptotagmin 17)
- TAF6L (TATA-box binding protein associated factor 6 like)
- TAPBP (TAP binding protein)
- THOP1 (thimet oligopeptidase 1)
- TMEM140 (transmembrane protein 140)
- TNFAIP3 (TNF alpha induced protein 3)
- TNFRSF10B (TNF receptor superfamily member 10b)
- TNPO2 (transportin 2)
- TRAFD1 (TRAF-type zinc finger domain containing 1)
- TRIM14 (tripartite motif containing 14)
- URGCP (upregulator of cell proliferation)
- UTP14A (UTP14A small subunit processome component)
- VPS41 (VPS41 subunit of HOPS complex)
- WDR18 (WD repeat domain 18)
- ZFPL1 (zinc finger protein like 1)
- ZNF467 (zinc finger protein 467)
- ZNF675 (zinc finger protein 675)
- ZNF75D (zinc finger protein 75D)
- ZXDB (zinc finger X-linked duplicated B)

Decreased expression (98):
EGF, RGR, FLCN, LOC100129648, MAP3K7CL, ADTRP, ANKRD2, NAA80, SLC6A9, TSPAN2, KHDRBS2, MBL1P, OR1G1, STAG3L4, IGKV3-20, CHI3L2, RAPSN, PCDH12, CARD9, CCT6B, MYOZ1, CERT1, NEUROD1, ABCG2, CD72,
H2AC16, HEYL, FBRS, PPP1R2C, NT5M, IFT54, FOXRED2, PRDM14, LY6D, HTR1D, ALOX15B, SLC6A20, NOCT, ADAM2, PPP1R3C, KRT20, ASTN1, HOXB9, EXD3, NR1H4, CDADC1, TCEAL2, EYA3, SLC5A2, ACE,
HRH2, TRMT9B, CEL, GPR68, RPS17P5, ADGRB2, LIME1, SLC9A3, IL12A, OCA2, SPIDR, CCNO, GSTA3, CDK6, TMPRSS4, DEF6, TBX19, BMP4, IL24, PODXL2, PRSS53, HSPB6, DSPP, LRRK1, IFT140,
FRMPD1, TCF15, OLFM4, METTL16, ZNF816, H1-3, CSF1R, GPR37L1, KLHL28, PLVAP, PRM2, SNORA21, DGCR5, ERO1B, ALOX5AP, TNFRSF17, LINC00597, SPINK1, EN1, KIAA0319L, TEP1, WNT10B, APOBEC3F

Set: guanabenz-4642
